Organism: Homo sapiens
Source: Harmonizome dataset NIBR DRUG-seq U2OS MoA Box Gene Expression Profiles
Set type: drug perturbation
Association: gene-drug perturbation associations by differential expression of gene following drug perturbation
Measurement: gene expression by RNA-seq

Increased expression (138):
HSPB1, MFAP2, PTOV1, COX8A, KRT17, SCAND1, PHPT1, RABAC1, TBCB, LGALS3BP, RPL18A, UBA1, LMNA, C19orf33, TUBB, BLVRB, MDK, KRT81, LGALS1, HSD17B10, SELENOM, SNRPB, GNB2, METTL26, EIF5AL1,
PDXK, EDN2, MYDGF, PRAF2, GPC1, TAGLN, MZT2B, MZT2A, C1orf198, SIVA1, TMSB4X, RPS5, CBX7, PRDX5, NDUFA11, COX6B1, ATOX1, YIF1A, RPL18, PAFAH1B3, TWF2, PPP4C, NDUFB10, NDUFA3, UNC13D,
RPS15, PRR11, POLR2E, GSDMD, DISP3, MVD, RBP1, PRPF31, AP1M2, CLU, SYNPO, CD81, GAPDH, UBE2C, SSC4D, MVP, METRN, NIPSNAP1, CRYAB, SSNA1, UBXN1, ARF5, DDAH2, NAA38, PEF1,
MTLN, ISG15, LAMTOR4, TNNI3, MAGED2, TMC8, PSMC3, TIMM17B, TUFM, VPS28, FKBP2, MICOS13, NDUFA13, RPS28, ECI1, SSR4, RPS19, PPIB, CUEDC1, ELOB, UQCC3, NOC4L, MYL9, GADD45B, MYL6,
HCFC1R1, GNGT1, FZD2, KLHDC3, CENPM, INTS11, C1QL1, SYNGR1, CKB, MIIP, CCDC167, TCEA2, GPS1, ARL2, TSPO, VPS4A, HACL2, HDGFL2, C6orf89, TAGLN2, CDK11A, DENND10, GUK1, C6orf15, NDUFS7,
TOM1, CD320, NAT14, SLC22A15, FAM89B, PFN1, SLC12A5, ASPSCR1, NPPC, COX5B, TPM2, APBB1, AIFM2

Decreased expression (179):
LAP3, PKNOX1, SNX18, EBNA1BP2, FOXD1, PTPN2, RAN, TGM2, EXOC5, GTF2A2, PPA1, MT2A, COTL1, EIF1, NPM1, PFN2, ZNF410, PIGW, CAPN2, EEF1A1, RPS23, RAB6A, SCO1, ANKHD1-EIF4EBP3, DNAJA2,
RPS12, SRSF2, COPA, NUP54, ATIC, RPL7, HACD3, CCT2, FHL2, SRSF3, AEN, MYEOV, EMP1, NRBF2, RTCB, OGFRL1, BAG2, PIP4K2A, ATP6V1D, ATP5PF, CYTL1, NCBP2AS2, ARL6IP5, VDAC1, TOMM7,
TRA2B, SMURF2, RPL5, LETM2, NUP85, TMX1, SON, CCN2, TPT1, RPL17-C18orf32, TAF7, RPL23, PDIA6, MOAP1, HIF1A, OIP5, SDHAF3, PABPC4, UBE2V2, MOCS2, MRPL15, SLC25A5, ETV4, RPL4, PNN,
CAPZA1, ZNF644, CFDP1, RNASEH2B, CCT6A, UBE2E3, KMT5A, BCL11B, NAA50, CMPK1, ATP6AP2, RPL27A, DERA, WASHC2C, PDCD11, RPS4X, HERPUD1, USP1, LAMP2, TMA7, RPS20, EFEMP1, CCNB1, MRPL48, SNX2,
EIF3L, NOP58, MAD2L1BP, AMIGO2, SLC43A3, YBX1, NCKAP1, GLS2, DDX5, RPL12, SELENOK, BYSL, EIF5, GNA13, SEC23A, SHQ1, TYMS, C9orf72, KIF2A, RNF7, EIF4H, CHAF1B, MLPH, PRKCH, MRFAP1,
RNASE7, RPS3A, FRYL, RAB1A, XPO1, NDC1, PPCS, ADO, CLTC, KLHDC2, BRD7, IDS, EMC8, MCM3, ALG5, TMEM167A, AGO3, PRDX3, CYCS, ETV5, TMA16, NDUFS4, PTGES3, TENM2, YWHAQ,
SET, YME1L1, ZCCHC17, HINT1, MCL1, ZNF529, ZNF416, SPAG5, MPLKIP, SEC11A, CDC50A, STAM2, BMPR1A, QSER1, TSPAN6, PDIA3, PON2, PITPNB, PPP1CC, RPL9, NBEAL1, RPS6, RBM3, ABCE1, ELAC1,
TRIP4, DDX1, ADAM10, ZNF853

Gene list: AD-40-WB93_0.1uM
Dose=0.1uM, Avutometinib, MEK1 Inhibitors targeting MAP2K1 (Novartis, 16719221)
Link: https://pubchem.ncbi.nlm.nih.gov/compound/16719221
